Gene set: SLC9A4
Species: Homo sapiens
Database: Harmonizome dataset LINCS L1000 CMAP CRISPR Knockout Consensus Signatures
Description: solute carrier family 9, subfamily A (NHE4, cation proton antiporter 4), member 4.  (NCBI Entrez Gene Database, 389015)
Link: https://ncbi.nlm.nih.gov/gene/389015
Set type: gene perturbation
Association: gene-gene associations by differential expression of gene A following perturbation of gene B
Measurement: gene expression by L1000 assay

Increased expression (250):
G0S2, MGP, CD93, MAFB, PPP1R1A, ZDHHC6, FABP4, CXCL14, CNOT4, CHRDL1, SELENOP, TFPI, FHL1, EEF1A2, CPVL, SFRP1, TSPAN13, CASP2, CAV1, AQP1, ITGA6, PNN, AKR1C3, MSX1, PRDX2,
PROM1, F13A1, IFRD2, PLSCR4, ASPH, COL15A1, PLTP, HSPA1A, SNCA, ADIPOQ, NPY1R, CFI, NDN, MTUS1, ZC3HAV1, CADPS2, POLR2D, RARRES2, TNC, TMT1A, TGFBR2, CD40, PLIN1, CA2, CTSZ,
VWF, ADGRL4, PFKFB3, FKBP5, ATP1A2, SEC14L1, IFI16, ADH1B, ITGA7, CD36, ALDH1A1, LSM5, RASA4, THBS4, CALD1, IGFBP5, TSPYL5, LMO2, TNFAIP6, CSRP2, CDH5, MYH10, PRKCB, SPRY1, RGS5,
SERPINE2, AZGP1, GPC3, LXN, ERG, PCSK5, TFPI2, DBN1, PCDH9, PDE4B, GNG11, TIMP4, STK10, RBMS1, GLOD4, SPON2, OLFM1, TIMP3, SSPN, VPS28, PXDN, GARS1, MXRA5, TXNIP, INSR,
ASPN, MEN1, LAMA4, GAS1, SNTB2, MT1X, EMCN, SORBS1, DYNLL1, DDR2, MT1E, ALDH1L1, ANO1, LCP1, ANGPT2, SERPINA3, GUCY1A1, GLG1, STOM, PNISR, MMD, CYBA, HNRNPA1, SRPX, DUT,
UBE2H, SRSF1, ACACB, CXCL12, SPTBN1, SPARCL1, KHDRBS3, ZBTB16, CNN3, GOLGA8A, FSTL1, SPP1, SIRT3, SERPINB8, HOXC6, ENPP1, CLEC2B, ZNF423, SLC35G2, GULP1, TMEM135, ST6GAL1, SLC7A7, ARID4A, MGLL,
ACKR3, IRS2, CPE, AEBP1, DGLUCY, ARHGAP29, RREB1, CD99, AKAP12, GYG2, ELK3, RAMP1, MARCHF8, SLC30A1, PTGIS, AOC3, GSTA1, BBS1, RBBP4, PDLIM3, PSMD11, RBM25, MSL1, CHN2, MEOX2,
CAV2, S1PR1, LRRFIP1, GSTK1, ANPEP, ZC3H13, NFIB, KIF2C, PDLIM4, PROS1, IFI6, MAOB, TMEM47, SELL, TPP1, PRKAR2B, ACSL1, SDC3, PLXNC1, OSBPL10, MERTK, HLA-B, XPO7, DLD, EIF5A,
MS4A4A, COQ8A, LYZ, ITSN1, RNF141, CTSA, NES, OPHN1, FZD4, ECHDC3, MX1, EIF2S3, CHN1, UGT2B28, HNRNPA2B1, AGT, RPS26, CD209, RDX, NOLC1, CRYAB, ASS1, PDZD2, ALDH1A2, BST2,
ENPEP, PLIN2, RSRC2, APOA1, CDC20, DCHS1, COLEC12, HMGB2, VCAN, CAPRIN1, EFEMP2, BHMT2, NME3, CXCR4, C14orf132, MBD1, SLC4A4, CTR9, DNMT3A, F5, PRRX1, KMT2A, APOB, IFNGR1, WDR19

Decreased expression (248):
CD9, GPRC5A, PCP4, BASP1, TUFT1, KLK11, CHEK2, SYNGR3, CYP4B1, SNX11, RNF167, ENC1, AQP3, BLNK, CDH1, PKM, DHRS2, GPX2, IKBKE, FXYD3, CXCL10, S100P, POLR2I, BIK, CCL5,
TM9SF3, PRPF4, DACH1, IGFBP2, SRD5A1, KLK10, PRAME, ALOX5AP, MRPS16, SCNN1A, DLK1, SEMA4C, HTRA1, CLIC3, HOPX, PDGFRA, GATA6, AUTS2, ATP8A1, MAL, ARNT2, SFTPB, TNIP1, BCAS1, TPSAB1,
MSLN, ALDH3A2, HLA-DQA1, PEA15, H1-2, JAG1, PTK2, ZNF395, CEMIP, FAM171A1, CST7, LCK, TSPO, MSMB, AVPI1, PRKCI, VEGFA, TGFA, CTNND1, CTSH, ATF3, KRT13, GALNT1, SLPI, APOBEC3B,
BCL3, IL7R, NKG7, ETHE1, WIF1, HPGD, HAL, PHLDA2, SEMA3C, SERPINB2, ABCA2, PTGES, ADORA2B, ALCAM, OTULINL, LGALS13, CYB5A, SPIB, CFTR, MYCL, KLK6, WDR41, EMX2, POF1B, FZD2,
BCAT2, TPM4, DSTN, TNNT1, TSPOAP1, ITGAV, FOLR1, TACSTD2, EPB41L4B, DTX4, CSRP3, CD8A, AURKB, P3H2, LCN2, OLFML2A, SDC4, CAPG, KRT7, COCH, TMEM14A, MYBL1, TBCB, AMIGO2, STAP2,
LMNA, GUCY2C, AOPEP, TES, AGRN, IL2RB, CD22, PLAUR, MS4A1, CXCL9, TIMM22, AOC1, APMAP, ID1, KLF4, TKTL1, NOX1, SPAG1, KRT6A, ANO3, PTK2B, SIK1, DLGAP4, MS4A3, ARHGAP22,
RIPK4, MOSPD1, ADAMDEC1, TPST2, LPAR1, SPINT1, STYXL1, STK38L, SMYD3, CPA4, LRP4, VAV3, RELB, FGFR3, PRKCZ, TUBA4A, ATP10B, TARP, SLC29A3, TAGLN2, CCL20, BIRC3, PARL, SQLE, ANK3,
GNPTAB, NDRG1, FGFR1, DIPK1A, PDE4D, TCEAL1, IPO13, GRWD1, ZBED2, SPINK5, P4HA1, LIF, SUPV3L1, ALDH3B1, LGALS1, INAVA, COL4A5, CYFIP1, STXBP6, CLDN3, DSCC1, SLC38A1, POLE3, SFN, ZIC1,
CRLF1, VASP, STK26, PRDX1, ELF3, QSOX1, NANS, ASB9, MYH7B, FCER1A, HSDL2, PTGDS, ADO, TSPAN8, TMEM158, RRBP1, CXCL13, LGR5, RGS13, RFK, AGR2, SGMS1, CNTNAP2, ATP2B1, GLO1,
ODC1, LZTS3, TNFAIP3, TRAF4, ANXA11, CRABP1, KLF5, DENND2B, GDPD5, CYP51A1, CCR5, RRAS, ARMCX5, CYP1A1, RAB33A, EXT1, MOBP, NDRG3, PLBD1, SEMA4A, TBC1D2, TRIM29, SNU13
